Organism: Homo sapiens
Source: Enrichr library Sciplex Drug Perturbation Signatures 2025
Set type: genes differentially expressed after treatment with a drug or compound
Resource: https://jaspar.elixir.no/

Up-regulated or higher (498):
ABCA5, ABHD2, ABL2, ACIN1, ACSL3, ADGRA3, ADGRG6, AGPAT3, AGR2, AHNAK, AKAP11, AKIRIN1, ALCAM, ALG13, AMBRA1, AMFR, ANAPC11, ANKRD13D, ANKRD26, ANKRD28, ANP32A, APLP2, APPBP2, APRT, ARF4,
ARHGAP12, ARHGAP5, ARSD, ARTN, ASTN2, ATG7, ATOSA, ATP1B1, ATP2A3, ATP2B1, ATP6AP1, ATP6AP2, ATP6V0A1, ATP6V1G1, ATP9A, ATXN1, ATXN7, BABAM2, BASP1, BAZ2B, BCAP29, BCKDHB, BMPR1B, BRWD1, BTBD7,
CAMK2D, CAP1, CAPNS1, CAV1, CCSER2, CD55, CD63, CD9, CDR2, CELSR2, CEP95, CERT1, CFLAR, CHD6, CHML, CLDN3, CLIC4, CMBL, CMTM6, CMYA5, CNPY2, CNST, COBL, COPB2, COPE,
CORO1B, COX6A1, COX6C, COX7A2, CPE, CPEB3, CPSF3, CSDE1, CSRP1, CST3, CSTF1, CTDSP2, CTNNA1, CTNND1, CTSA, CYP20A1, DCAF4, DCAF5, DCBLD2, DCDC2, DENND5B, DFFA, DHCR7, DHX29, DIS3L2,
DNM1, DOCK4, DPY30, DSCAM, DSTN, DSTYK, DTNA, DTNB, DUSP16, EEIG2, EIF1, EIF2AK1, EIF5B, ELAPOR1, ELP2, EMC10, ENPP1, EPHB4, ERC1, ERC2, ERGIC3, ERMP1, ETFA, EXOC6, EXOC6B,
EXT1, EZR, FBXL5, FBXO33, FLNA, FLNB, FNBP4, FNDC3A, FNDC3B, FOXO3, FOXP1, FTH1, FTL, FUT8, FXYD3, FZR1, GAB2, GALNT15, GATA3, GDNF, GLE1, GLG1, GNPTAB, GOLGB1, GPRC5A,
GRB2, GREB1L, GRINA, GSN, GTF2IRD2B, H1-10, H2AC6, H3C4, HEATR6, HERC1, HEXA, HIF1A, HIPK3, HMGN1, HNRNPC, HOMER1, HSCB, ICA1, IDI1, IFT140, IGF1R, IGSF1, IKZF2, INTS6, IP6K1,
IQGAP1, IRS2, IST1, ITGA3, JMJD1C, JUP, KCTD20, KDM5B, KHDRBS1, KIAA1958, KIDINS220, KMT2A, KMT5B, KPNA1, KRT8, L2HGDH, LASP1, LDLR, LIN7A, LITAF, LNX1, LOC112694756, LONRF2, LPGAT1, LPP,
LRBA, LRRFIP2, LUC7L, LYPD6B, MAGED2, MAN1A2, MAN2A1, MAP3K8, MAP4, MAPK14, MAST2, MB21D2, MBNL1, MCC, MDM2, MEIS1, MFGE8, MGAT4A, MLEC, MLPH, MORF4L1, MPG, MPP7, MRPL13, MRTFB,
MRTO4, MTM1, MUC5B, MXD4, MYH9, MYL6, MYO10, MYO1B, MYO1E, MYO6, MYO9A, NAV1, NBEAL1, NCKAP1, NCOA1, NCOA3, NEBL, NECTIN2, NEDD9, NEK7, NEO1, NINJ1, NIPSNAP1, NOS1AP, NPAS3,
NPEPPS, NPLOC4, NR1D2, NR3C1, NRCAM, NUP210L, OGA, ORC4, OSBPL10, OSBPL1A, OSBPL2, OSBPL8, OST4, P4HA1, PAFAH1B1, PARD6B, PATJ, PAWR, PAXBP1, PBRM1, PBX1, PCBP2, PCNX2, PDCD4, PDE8A,
PDIA3, PDLIM5, PDPR, PER2, PERP, PGRMC2, PI4KA, PIGU, PIK3CB, PITPNC1, PKM, PLD3, PLEC, PLEKHA5, PLXNB2, POGZ, POU2F1, PPDPF, PPL, PPM1B, PPM1D, PPM1L, PPP1R12A, PPP1R13B, PPP1R2,
PPP2R3C, PPP3CA, PPP6R3, PRDX1, PREPL, PRKRIP1, PRSS23, PRSS8, PSD3, PSME4, PTK2, PTPN12, PTPN21, PTPRE, PTPRF, PTPRK, QTMAN, RAB10, RAB3GAP2, RAB6A, RBL2, RC3H1, RDX, RERE, REV3L,
RGS6, RHOA, RHPN2, RIC8B, RMND5B, RNASE1, RNFT1, RO60, ROBO1, RPL10A, RPL13A, RPL18A, RPL28, RPL29, RPL30, RPL35A, RPL37, RPL37A, RPLP0, RPLP2, RPS11, RPS12, RPS14, RPS17, RPS18,
RPS2, RPS21, RPS25, RPS27, RPS28, RPS29, RPS3, RPS3A, RPS6, RPS7, RPS8, RPS9, RRAS2, RSL1D1, RSL24D1, RSRC1, RTN3, SCAF11, SCAPER, SCD, SEC11A, SEC13, SEC31A, SEC61A1, SECISBP2L,
SERINC5, SETD2, SF3B1, SFTPA2, SGCG, SGMS1, SGPP1, SH3RF1, SHANK2, SHTN1, SLC12A2, SLC27A4, SLC35F5, SLC38A1, SLC38A2, SLC39A6, SLC41A2, SLC6A4, SLC7A2, SMIM14, SMURF1, SMYD3, SORCS1, SORT1, SOX4,
SPATS2, SPG7, SPINT2, SPNS1, SPOP, SPTBN1, SPTSSB, SREBF1, SREBF2, SRGAP1, SSR1, SSR3, STARD13, STK38L, STK39, STRN3, SUMF1, SUSD6, SYNGR2, SYT1, TAOK1, TBC1D16, TBC1D9, TBL1XR1, TCF7L1,
TFAP2A, TFF1, TFF3, TIAM2, TJP1, TLK2, TM7SF2, TM9SF3, TMBIM4, TMBIM6, TMEM117, TMEM150C, TMEM165, TMEM87B, TMSB10, TNFRSF21, TOB1, TOM1L1, TOMM20, TOP2A, TPBG, TPD52, TPM1, TPM4, TRAF3,
TRIM28, TRIM37, TSPAN31, TTC23, TTC3, TUFT1, TULP4, TUT7, TXNIP, TXNRD1, UBAC2, UBL4A, UBR5, UBXN7, UCP2, UGDH, UIMC1, UNC13B, USP43, USP47, USP8, USP9X, VASP, VCL, VMP1,
VPS28, VPS45, WDR70, WDR89, WEE1, WIPF1, WSB1, WWC3, XBP1, YEATS2, YWHAG, YWHAZ, ZBTB20, ZBTB37, ZC3H7A, ZDHHC17, ZDHHC7, ZFAND6, ZFHX3, ZFP64, ZKSCAN1, ZNF609, ZSWIM6

Down-regulated or lower (496):
ADAMTS19, ADAR, ADIPOR2, AGO2, AHCYL2, AK1, AK8, AKAP13, AKAP8, AKAP8L, AMZ1, ANAPC5, ANK3, ANKFY1, ANKLE2, ANKRD11, ANKS1B, ANP32B, AOPEP, AP2S1, AP3D1, AP4E1, APOD, APP, AREG,
ARF1, ARFGEF2, ARHGAP1, ARHGAP35, ARID2, ARL15, ARPC2, ASAP1, ASH1L, ATAD2, ATAD5, ATF7IP, ATL3, ATP2A2, ATP8A2, AUTS2, B4GALT1, BAG3, BAZ1A, BCAS1, BCAS3, BCAS4, BIRC6, BMP7, BMPR1A,
BPTF, BRCA1, BRCA2, BRD4, BRI3BP, BRIP1, BUB1, CA12, CACNG4, CADM1, CALCR, CALR, CAMK1D, CAMKK2, CAMKMT, CANX, CBFA2T3, CCAR1, CCDC170, CCDC57, CCDC91, CCND1, CCNF, CDT1, CELSR1,
CENPF, CENPP, CERCAM, CHCHD3, CHD1, CHD4, CHD9, CIP2A, CLASP1, CLSPN, CLSTN2, CLTC, CMSS1, COBLL1, COIL, CPSF2, CSE1L, CTNND2, CTSD, CUL1, CUL3, CUX1, CWC27, CXXC5, CYRIB,
DARS1, DDB2, DDX49, DENND1A, DHTKD1, DIAPH1, DICER1, DIDO1, DIP2A, DIS3L, DLC1, DLG1, DNA2, DNAJC1, DNAJC2, DNAJC22, DNAJC5, DNAJC6, DNAJC7, DNMBP, DOCK1, DOCK7, DRAP1, DRC8, DTD1,
DYNC1H1, DYNC2I2, EAPP, ECHS1, EEF1D, EIF2AK2, EIF3A, EIF4B, EIF4G3, ELK4, EMP2, ENAH, ENO1, EPHA6, EPS15L1, ERBB4, ESR1, EVL, EYA2, FAM120A, FAM168A, FAM20B, FANCA, FANCC, FANCI,
FAU, FGF12, FHIT, FKBP5, FMN1, FRA10AC1, FRMD5, FRYL, FUS, GALNT10, GALNT6, GALNTL6, GAPVD1, GATAD2A, GDI2, GFRA1, GINS1, GNA13, GNAQ, GNAS, GNGT1, GNPDA1, GOLGA4, GPATCH8, GPBP1,
GPC6, GPHN, GRHL2, GSE1, GTF2IRD1, GUSB, HACD2, HDHD3, HECW2, HELZ2, HIP1, HMCN1, HNRNPA1, HNRNPAB, HNRNPF, HNRNPU, HS6ST3, HSP90AA1, HSPA5, HSPB1, IBTK, IDH2, IFI27, IFI6, IFITM3,
IGFBP4, IGFBP5, IMMP2L, INPP4B, INTS2, ISG15, IVD, JARID2, KANSL1, KAZN, KEAP1, KMT2E, KPNA2, KPNB1, KRT19, KTN1, LCLAT1, LCORL, LDLRAD3, LGALS3, LGALS3BP, LIN54, LLGL2, LRP1B, LRSAM1,
MACROD1, MACROD2, MALRD1, MAP2K2, MAP3K2, MAP3K20, MAST4, MASTL, MCFD2, MCM4, MCU, MECOM, MED13, MED13L, MED27, MGMT, MICAL3, MINK1, MIS18BP1, MKI67, MLLT10, MROH1, MRPS27, MRTFA, MSI2,
MTCL2, MTHFD1, MTIF2, MTOR, MXD1, MYCBP2, N4BP2L2, NAA15, NAA25, NACA, NCEH1, NCOA2, NCOA6, NCS1, NDUFAB1, NDUFB1, NDUFS4, NEMP1, NFIB, NHSL1, NPM1, NRG3, NRP1, NSD1, NSD2,
NSMCE2, NTN1, NUCKS1, NUP160, NUP62, OAS3, OSBPL9, PA2G4, PACS1, PAK4, PAPSS2, PARD3, PARP14, PARP9, PBX3, PCBP3, PCLO, PCNT, PCSK6, PDS5A, PDXK, PEAK1, PFN1, PGCKA1, PGR,
PHACTR2, PHC3, PHLPP2, PKP4, PLCB1, PLXDC2, PMEPA1, PMP22, PNN, POLDIP3, POLK, POLR1A, POLR2A, POTEF, PPCDC, PPP1R12B, PPP6C, PRKCE, PRKDC, PRR11, PRRC2B, PSMD4, PTBP1, PTBP2, PTDSS1,
PTGES2, PTGES3, PTMS, PTPRJ, PTRH2, PUM2, R3HDM2, RAB22A, RAB31, RAB7A, RABL6, RAD21, RAD51B, RALY, RANBP17, RASGRP1, RBL1, REPS1, RGS3, RHOBTB3, RNF115, RNF150, RNF213, RNF24, RPL4,
RPL7A, RPN1, RPRD2, RPS15A, RPS4X, RPS6KB1, RPTOR, RRM1, RRM2, RUNX1, S100A10, SAMD8, SATB2, SCAI, SCRN1, SCUBE2, SEC23IP, SEMA3C, SERBP1, SERGEF, SERPINA3, SETBP1, SETD5, SETX, SF3B2,
SFPQ, SFXN5, SIDT1, SKA2, SKIL, SLC1A5, SLC25A29, SLC38A12, SLC4A10, SLC9A1, SLF2, SLMAP, SLTM, SMARCA4, SMC3, SMC4, SMC6, SMG5, SMG7, SMIM44, SNRPD2, SNTB2, SNX14, SPG21, SPIDR,
SPSB1, SRGAP2, SRPK2, SSR4, STAT1, STAT2, STAT3, STIL, STIP1, STK38, STOX2, STRBP, STX8, SUCLG2, SUCO, SUGP2, SULF2, SUPT16H, SYNE2, SYT12, SYTL2, SYTL5, TACC3, TADA2A, TAF2,
TAF3, TANC2, TAPBP, TBC1D1, TBC1D2B, TBCA, TCF7L2, TET3, TEX10, TGOLN2, THBS1, THOC1, THOC2, THSD4, THUMPD1, TIAM1, TIMELESS, TK1, TLN2, TMEM131, TMEM164, TMEM245, TMEM64, TMPO, TMPRSS4,
TOP1, TP53, TPD52L1, TPI1, TPR, TRERF1, TRIM56, TRIOBP, TRPM7, TUBA1B, TUBB, UBA52, UBA6, UBE2E1, UBE2K, UBE3C, UBE4B, UNKL, USP14, VPS13A, VPS13B, VPS13D, VPS72, VRK3, WAC,
WASF2, WDR20, WDR59, WWC1, WWOX, XRCC5, YAP1, YY1, ZBTB7A, ZC3H14, ZC3HAV1, ZDHHC20, ZHX2, ZMYND8, ZNF146, ZNF207, ZNF217, ZNF24, ZNF292, ZNF367, ZNFX1

Gene list: MCF7 TG101209 100NM 24H
